Gene set: Lumateperone (tosylate)_SW48
Species: Homo sapiens
Database: Harmonizome dataset Tahoe Therapeutics Tahoe 100M Perturbation Atlas
Description: Lumateperone (tosylate) perturbation in SW48 cell line (Tahoe Therapeutics)
Set type: drug perturbation
Association: gene-drug perturbation associations by differential expression of gene following drug perturbation
Measurement: gene expression by RNA-seq

Increased expression (100):
EGFR, RCOR1, ATXN1, SMAD3, SLC2A1, LAMA4, PRELID2, HNRNPA2B1, RPS12, FAT1, USP9X, HSP90AB1, ENO1, NCEH1, HSPA8, ITGA2, CPOX, VCL, BIRC3, NPM1, SGMS2, ZSWIM6, SLC30A10, AKAP13, YWHAZ,
PPP3CA, ARHGAP32, ATL2, PDLIM5, ASPH, RPS3, HSP90AA1, SGPP2, DPY19L1, MACF1, EFNB2, SEPTIN9, APLP2, FHL2, IGSF9B, GATAD2A, SLC12A2, HIVEP2, TOP2A, TRIO, ABR, ARIH1, YAP1, CTSB, SLCO1B3-SLCO1B7,
DCBLD2, MAN1A1, SLC4A7, FRMD5, HOMER1, RPS4X, SMC1A, JARID2, HNRNPH1, ATF4, NUP50, EGR3, SPRED2, SET, CLIP2, EIF4G2, FAM107B, KITLG, DSCAM, TES, CMIP, PLEKHG1, DNAJC5, UBR3, LOC102724023,
HERC4, FZR1, SFPQ, RRM2, HDAC4, DSPP, ECT2, CSNK1A1, ZHX2, NAB1, EEF1A1, SAMD5, SQSTM1, ZFP36L1, YWHAB, UTRN, FNDC3B, ST14, TEAD1, EIF5, CD9, PDE4D, KRT18, NFE2L1, PCBP2

Decreased expression (100):
CD55, GPRC5A, CD36, FRAS1, ACTG1, P4HA1, FERMT1, HSP90B1, HSPA5, PABPC1, SCD, GOLGA4, TPT1, HDAC2, ITPKC, IGFBP3, FOSL1, ERO1A, NDRG1, RPS6, PTMA, TXNRD1, SERPINB1, GCLC, GAPDH,
RPS8, RPL34, EIF1, PLAUR, MARK3, LAMC2, RUNX2, HIBADH, EEF2, AOPEP, S100A10, ITGB4, MAP4, RREB1, PARD3, MAP4K5, MGAT5, OXR1, ESYT2, RPS19, S100A6, IER3, BMP4, TOP1, RPL5,
CANX, PPP2R2A, LRP8, ITFG1, OSBPL3, YOD1, HILPDA, RPLP1, LMO7, RFX7, CDC42BPB, CCND1, RALA, PDIA3, POLR2A, ANK3, NPEPPS, RBM25, TSC22D2, DDX56, MTHFD1L, AHNAK, NT5DC3, CMSS1, KLF5,
RPL8, SMURF1, LRRFIP1, RPS5, SREBF2, SNX9, RPL35A, FLOT1, IGF2BP2, CD2AP, EDAR, RPS2, PALS2, TMSB10, FHIT, ACACA, NUP58, NFIA, SRGAP1, FTH1, RPLP2, NAMPT, NEMF, ARF1, SKAP1
